Organism: Homo sapiens
Source: Enrichr library LINCS L1000 Chem Pert
Set type: genes differentially expressed after treatment with a drug or compound
Resource: https://clue.io/

Up-regulated or higher (49):
DLGAP4 CHRDL1 CEP85 CCDC30 ZWINT ARL4D CDK2 BATF BLTP1 EPS8L1 DLGAP1 KIR3DL1 IRF1 GNL3L CFAP45 COLGALT2 DSG2 ETAA1 ZXDB EP400 SMYD3 ABL1 CLPX IREB2 KCNJ5
CBFA2T2 NOTCH1 GCLC DCAF11 CLCN7 CDKN2D CDC40 ARHGAP28 NAXD GNB5 PIN4 TBC1D1 ATN1 LCN2 HDGFL3 XK LIMK2 DNAJC9 ABI2 KRT19P2 NTRK2 ESYT1 AASS CA12

Down-regulated or lower (14):
ABCA5, ABHD5, APOC4, ATF7IP, CAB39, CCL4, DAXX, EPHB3, GABBR1, MRPL24, SMC3, TMEM230, URI1, ZNF862

Gene list: CPC006 VCAP 24H-fluspirilen-4.21
